Gene list: fleroxacin
Species: Homo sapiens
Database: Harmonizome dataset LINCS L1000 CMAP Chemical Perturbation Consensus Signatures
Set type: small molecule perturbation
Association: gene-small molecule associations by differential expression of gene following small molecule perturbation
Measurement: gene expression by L1000 assay

Increased expression (274):
DYNLT3, INPP4B, TBXA2R, TIAM1, IKZF1, ST6GALNAC2, PRPF4, TCL1B, CISH, CASP7, TTLL7, SCUBE2, GULP1, TSPAN14, GRIN2B, SSX3, JUP, PAX9, P4HTM, PLAC1, CNGA1, ADI1, MT2A, PCDHB1, STIMATE,
ACAA1, RAB8A, FLRT3, CHRM5, BTRC, SLIT2, PTP4A1, TIMP1, TUBB4A, HGF, SMARCD3, HDHD3, OPCML, APBB2, IPPK, NPRL2, ZNF134, RNASET2, IL7R, CRAT, MAP9, GAPVD1, GNG10, CASP2, CYBB,
SOAT1, LDB1, SERINC5, DPYD, AMFR, ARPC5L, CALCA, HS3ST3A1, PEX11A, ZNF239, KIF2A, MNDA, PPFIA2, CXCL9, TEKT2, SPTLC1, P2RX6, SHOC2, TAPT1, WSB1, TCP10L3, HOXB5, P2RY13, MT1X, CSPP1,
ITIH4, WASF1, ANXA10, CXCR6, CST8, GRIN1, CREBL2, PLCB1, RHOD, LILRB2, TRPM8, NFATC2IP, MAGEB2, LINC03124, MAPT, MAN1C1, FRZB, BTG2-DT, RALYL, TSNAXIP1, PIK3CD, COL4A5, JPT1, SLC31A2, PBLD,
TPTE, SLC3A1, DCAF4, PAMR1, DNM1L, HSD17B11, DNAI4, EGOT, RBM4, PRRG1, BPY2, NAA35, ALDH1A3, FGF1, ITPRID2, KRT33B, CTRC, HLA-DOA, TGFA, RAB14, PPP4R4, IL16, CMKLR1, TPP2, CDCA4,
HOXB6, PMCH, RIPK2, DSCAM, RIBC2, VPS13A, TNFAIP2, ETV5, POLE3, TXNDC9, APH1B, NME5, RAMP3, IFT56, DDX42, NFAT5, SFRP5, CTSV, DCAF13, PGCKA1, ZNF432, FGF13, LDAF1, FBXL2, UBIAD1,
RAB6B, S100B, ACTR3, HNRNPH2, MTARC2, CPA2, MAP4K4, PLAAT4, MPDZ, PCDH12, SURF1, FOLH1B, UFL1, BMPR2, RAB17, QSOX1, ME1, OAZ3, THSD4, OLA1, ASB7, CSF2, DNMT3L, KRAS, SYNE3,
LGSN, CPN1, SMS, QRICH1, TTC19, TBC1D9, ALAD, ZNF117, VAMP3, RGS4, THNSL2, HES1, RCAN3, NOS1AP, KLHL1, EPS15L1, RPL23AP7, NEK11, VPREB1, ALPK3, ERI2, HOXB2, LEF1, KLF10, EPHX1,
HOXB7, TSPAN15, BSPRY, GIN1, FKBP15, CHST10, ERP29, KRT38, C1QA, SNAP29, TSGA10, NTSR1, CXCL11, SPACA9, ZBTB43, UGCG, ITGB6, SLC25A12, PIERCE1, SAP30, CRCP, FUT8, DCUN1D4, PLA2G2D, ZFP30,
RFK, SST, SLC30A1, BNIP2, DNAAF1, AIRE, EIF2S3, VWA1, ZNF215, KIF3A, IL6ST, GP2, ADAMTS12, YWHAH, DNAH9, TNFSF8, ZNF816, TMEM53, PLAAT3, STAB2, TUBBP5, DYNC1I1, SPATA7, PCP4, PMM1,
TMX4, DRC8, GIP, RXRG, CDCP1, GPRC5C, GSTT1, EDA2R, MAX, DIP2C, ATG10, SHROOM2, RCOR3, SPIN1, SULT4A1, KIAA0040, EFCAB11, FYB1, HLA-DMA, NOL9, AKAP10, PIK3IP1, ZNF35, AKTIP

Decreased expression (282):
E2F2, TARBP1, GRAP, ADH5, CYCS, KDM3A, UTS2, FGFR4, TIMM22, ANKRD36BP2, GAS1, CCR6, CTDP1, NRTN, ULBP1, CDIP1, PNOC, LRCH1, DKK2, GUCY1A2, CRK, NOTCH1, PHACTR4, CANT1, NKX6-1,
IL37, CTNNBL1, RUNX3, CNR1, DESI1, RYR1, KCNG2, COQ8A, PIGN, NR1I2, ZHX2, SPATA2, BMP7, ELN, RGS9, CES1, LRAT, OPA3, RSAD1, UQCC1, NSUN6, HMG20B, RNF41, AKR1B10, TAOK3,
TAS2R13, ZNF141, CCDC144A, PLA2G4C, SMARCC2, TAPBPL, TP53I3, SLC2A10, CPLX2, TNKS, PCDHA6, PDE4DIP, NDUFAF1, PORCN, EPHB2, CIAO3, HERC6, RNF216, SHOX, VASH2, CD1E, ADH7, IFI44, USP11, BORCS6,
MPHOSPH10, MAP7, TRMT9B, BTG3, KRT81, BOK, S1PR1, UBE2G2, TRPC6, SEL1L3, IFI44L, PREB, MATK, SNHG14, ZNF556, LIMA1, TNFRSF17, TRAPPC10, IKBKE, ZBTB7C, FAAP24, GK3, ADIPOR2, CD1A, ANO2,
LMCD1, FUT6, DCLK1, CEP57, TCF4, SLC28A2, CHMP3, WDR45, DLGAP1, H3-3B, CDHR1, SLC25A30, ADRA1B, YBX2, SLC38A1, EFR3B, RPL8, NAGPA, LIG3, HSPA8, PLEKHM1, MFNG, ABCG1, ATP5F1A, GUCA1A,
TAF7, MAB21L2, NPR2, ADRA2C, SLC35G2, ODAM, NAGLU, ACTA1, RALBP1, ST3GAL2, AMOT, SMPDL3B, SCGB1D1, MMP28, PCNX2, HNF4G, LMNA, OTUB2, ZIC3, YWHAB, NABP2, CCL24, SH2D2A, RPS2, TASP1,
PSMD4, YJU2, TNNC1, PMEPA1, FBLN2, PLCH2, POU1F1, NPPA, C22orf46P, LUC7L, MUC2, PTPRN2, ALDH3A1, WFDC8, TSC22D1, CCDC69, RABAC1, CBX8, RTEL1, THAP9, RPS20, FGFR1, SETD1A, SIRT3, HACL2,
RBM19, CSRP3, NRDE2, MMP20, REM1, COL16A1, AKAP5, IL10RB, ZNF157, SAA3P, NYNRIN, EGR2, ATP5F1B, CACNA1C, PBX3, MTRF1, RAB11FIP3, REPIN1, DAPK2, PGAP2, DIS3, BRCA1, C8orf33, EGR4, CTIF,
LIMS2, TUT1, IFNA5, LGALS9, NDUFA2, LAMB3, TRMT44, FCER2, SLC66A3, ITGB7, RTF2, EIF1AY, YIF1B, FAM13C, KALRN, IFT54, CLDN6, ZBTB38, IFI16, SRGAP3, CCDC28B, NMRK2, PRKCG, TDRD3, BAAT,
FOXL2, ANGPTL2, ATP8B4, RHO, BTBD3, PREP, DPYSL3, PTK2, OR2J2, TYMS, LRRC75B, CARM1, ABLIM1, CD1B, METAP1, NGLY1, MAPK4, NR5A1, APOBEC3F, LRBA, CDH17, VPS26C, SEMA3D, SF3B5, LMAN1,
MXI1, MYL2, CPNE1, CHST7, GABRB3, SPO11, MYL7, ACSL5, JAM2, GMCL1, SYNPO2L, NHLH1, NCOR2, HSPB7, RIN1, DSPP, TBC1D16, HEY2, AUTS2, RECQL5, NCOA6, PEPD, NOP53, CASS4, ACYP1,
ZNF780B, UNKL, TNFSF14, DCX, PRORP, NDUFS7, ENOSF1
